# Lacosamide

Organism: Homo sapiens
Source: Enrichr library LINCS L1000 Chem Pert Consensus Sigs
Set type: genes differentially expressed after treatment with a drug or compound
Resource: https://maayanlab.cloud/sigcom-lincs/#/Download

Up-regulated or higher (247):
ARNT2 MSANTD2 DUOX2 SLC29A1 ASS1 HSPA8 SFPQ CCT2 KRT17 KDM5D MBOAT7 PLXNA1 CRLF1 SLC4A4 GSTA1 CHEK2 NEFH FLNC RREB1 CDC25B POGLUT2 TFF3 DEGS1 COL3A1 NVL
PLAAT4 ITPKB LMNB1 PCSK5 CFH NUP155 CD320 PRKDC SPINK1 FEN1 PCNA SRM OLFM1 CCT8 ZNF532 CFD HSPE1 RPS4Y1 LGALS3BP PBX3 RARRES2 TBL1XR1 IER5 HES1 RTN2
PMEPA1 PLAAT3 PHKA2 S100A2 MRPL20 SAR1A LAMP5 HELLS CA2 MAOB GTSE1 HSPA4 BOP1 ARG2 SUPV3L1 CEACAM7 TENT4A FANCG STS NRSN2 ZNF665 HMGB2 AGTR1 PLA2G4A PSMC3
FZD2 TYMS CARD10 OPHN1 GNMT GSTT1 SERPINF1 PPARG LY6E PLXNB2 THAP11 RANBP1 KRT13 EIF3G SPON2 SERPINA1 ISYNA1 SALL2 CD40 PLK1 FAM13A AEBP1 SYNM ADCY1 CAV1
TMEM176B LRRC47 ADGRE5 STC1 CCNF ERAP1 PSMD11 CSE1L LPCAT1 HNRNPA2B1 PLAC8 TAF1A EXT1 POLR3E CAST ALB HAT1 HIP1R QSOX1 CAMSAP2 ZNF721 KPNA6 ARHGDIB PDIA4 GPER1
SLC38A1 MCM5 SLC6A3 IGF2BP3 GYG2 LYN NOP56 CDCA3 PRRC2C SNTB2 RHOBTB3 NF1 RPA3 PDGFD ENAH MCM4 MCM6 CRABP2 AKAP1 GOLM1 STAP2 DNAJA1 CTSZ PPP1R1A SLC16A1
CX3CR1 HOXC6 BRD3OS LSM5 PPFIBP2 MDK TAF9B NME1 PCSK6 PCOLCE NUCLEOLIN HNRNPM LAP3 XRCC6 ANPEP ATP1A2 LDHA SLC6A8 CCT6A CRABP1 NES XRCC5 MMP2 ADH5 DDX21
DCLK1 LGALS4 PRKAR2B CEBPD AQP3 KIF14 ATAD2 MYBL1 VWF ACTG2 TMSB15A SLC24A3 CXCL14 MXRA8 MCM2 XRCC2 DNAAF5 ECHDC3 SERPINA6 FABP4 MEST HSD17B2 NPY1R FST SMARCD3
PRDX2 HSPH1 HNRNPR IPO13 CBX1 TP53BP2 RAB21 AGPAT5 FBXL14 AKR7A2 DNM1L ALPL CHN1 CACYBP PHF10 TIMM22 HOMER2 MAN2A1 MFAP2 SKP2 ENPP2 FKBP4 MAGEA3 HK2 RAN
RFNG RGS5 MTCL1 TMT1A C4BPA ORC1 MAF ADIRF FGFR2 CDC27 EEF1D AKR7A3 KIF20A CPB1 IRS1 UBE2C MAOA CHN2 EEF1A2 ZNF395 TGFB1 ALDH1L1

Down-regulated or lower (244):
ABHD11, ABLIM1, ACTN1, ADAMTS1, ADD3, AGR2, AHI1, ALCAM, ALDH1A1, ALDH2, AMACR, ANXA3, ARG1, ARHGEF3, ARMCX1, ASCL1, ATF3, ATP10A, ATP10D, ATP2B1, ATP6V0C, ATP6V0E1, ATP6V1G1, B3GNT2, BAMBI,
BCL11A, BCL2A1, BLVRB, BMP7, BSPRY, CADM1, CALML5, CARMIL1, CCDC47, CCR7, CD200, CD48, CD9, CDKN1A, CEACAM6, CEACAM8, CELF2, CLDN10, CLDN3, CLIC5, CLU, COQ10B, COX7A2L, CRIP1, CRISP3,
CST3, CSTB, CXCL1, CXCL2, CXCL3, CXCL5, CXCL8, DACH1, DEPTOR, DLST, DNAJB9, DUSP5, ECHDC2, EDEM1, ELF3, EMP1, EMX2, ERBB4, ESR1, FABP7, FADD, FAM107A, FAM171A1, FBLN5, FBXO11,
FCN1, FLG, FOLR1, FOSB, FOXG1, FZD6, GAB2, GABARAPL2, GALNT3, GCH1, GEM, GFPT1, GPM6B, GPX3, GRN, GSTA4, GSTP1, HACD1, HBD, HEBP1, HEXB, HIGD1A, HIVEP2, HMOX1, HOPX,
HP, HPGD, HSPA14, HTATIP2, HTRA1, ID4, IDI1, IFIT5, IFT20, IL13RA2, IL18, IL2RG, IL6ST, INPP5F, ITGB1BP1, KLF2, KLF5, KLF6, KLHL24, KLK10, KLK7, KLK8, KRCC1, LAMP3, LCK,
LCN2, LDLRAD4, LEF1, LGALS3, LGR5, LIPG, LMO4, LTA4H, LTF, LXN, LY75, LZTS3, MAL, MAP7, MAPK13, MAX, MCOLN1, ME1, MFAP3L, MFAP5, MMP7, MSL1, MSLN, MSMO1, MSRB2,
MYB, MYO5A, MYO5C, NDEL1, NDRG4, NEBL, NEDD4, NEU1, NFIL3, NME4, NOSIP, NPY, NQO1, NR3C1, NRCAM, OPTN, PALLD, PCP4, PDZK1IP1, PELI2, PERP, PFKL, PGGHG, PHLDA1, PHYH,
PIP5K1B, PKIG, PLSCR1, PNRC1, PPP1R15A, PRKCQ, PROM1, PRPF18, PRPF4, PRUNE2, PTP4A1, PTX3, QPCT, RAD23B, RARRES1, RELB, RHOB, RNF144A, RNF167, RPP38, S100A12, S100A8, S100P, SCEL, SCNN1A,
SCP2, SELE, SELL, SERPINB9, SH3YL1, SLC15A2, SLC22A3, SLPI, SMAD2, SOX9, SPINK2, SPINT2, SPOCK2, SPON1, SPP1, SQOR, STUB1, SYT11, TACSTD2, TARBP1, TCAF1, TCEAL9, TDO2, TESMIN, TIMM9,
TMOD1, TNFAIP2, TNFAIP3, TPD52L1, TRAF1, TRAF3IP2, TRAPPC3, TSC22D1, TSPAN13, TSPAN6, TXNDC9, TYRP1, UCHL1, VAV3, WIPI1, YPEL5, ZNF185, ZNF277, ZNF91
